CMPK2
Homo sapiens, Harmonizome dataset LINCS L1000 CMAP CRISPR Knockout Consensus Signatures

cytidine monophosphate (UMP-CMP) kinase 2, mitochondrial. This gene encodes one of the enzymes in the nucleotide synthesis salvage pathway that may participate in terminal differentiation of monocytic cells. Multiple transcript variants encoding different isoforms have been found for this gene. [provided by RefSeq, Feb 2012] (NCBI Entrez Gene Database, 129607)

Link: https://ncbi.nlm.nih.gov/gene/129607
Set type: gene perturbation
Association: gene-gene associations by differential expression of gene A following perturbation of gene B
Measurement: gene expression by L1000 assay

Increased expression (250):
LTF, S100A8, S100A9, DNAJA3, MAP7, STXBP2, CD52, GNAS, NEBL, BCL2A1, S100A12, ADD3, IGFBP5, WDR7, SLC26A2, SELL, DEFA4, HOPX, TMSB15A, SCGB2A1, FCN1, DLK1, BPI, CRISP3, MARCKS,
CLIC3, CDCA4, GGH, LEF1, LRRC17, CAMP, COL11A1, HS2ST1, LY75, MPO, NTRK2, PCYOX1L, GJA1, CEACAM8, NFATC3, HBD, SLC15A2, COL4A3, CXCL12, RRS1, TACSTD2, LXN, SPARC, PRKD3, PPP3CA,
SERPINE2, WASHC4, SERBP1, TYRP1, EXPH5, PLPBP, DHCR7, PITX3, S100A7, DPYSL3, SCGB1D2, PPM1H, PRG2, CLEC7A, SLC27A2, HSDL2, FMO1, PRPF4, BANK1, GABRP, MMP8, COL10A1, CLC, RNASE6, PLIN2,
RPRD1A, GINS1, CNN3, EPCAM, RPA3, HBB, HDDC2, RPS5, MBOAT2, GCH1, FOS, RNASE2, GUCY1A1, RGS1, MYH10, DLD, ABHD10, BGN, PRKAR2B, RLIG1, LTBP1, HEY1, GYG1, MRPL19, ALDH5A1,
RGS10, PDIA3, DLEU1, ANXA6, CAPRIN1, FXYD3, TIMP3, PRKACB, MMP11, ESRP1, NUSAP1, ZNF652, SERPINA1, MB, CPVL, MNDA, RHOB, SET, HK3, ID4, GLTP, CHKB, ASCL1, BRCA1, CEACAM1,
RCN2, GNG4, NRGN, ERGIC2, SCN3A, GUCY2C, PCLO, EPB41L4B, S100P, ARG1, NUP37, CCNG1, TSNAX, CDH3, ENPP4, NDUFB5, PRIM1, CD36, H2AC25, HPF1, EIF2S1, ANKRD46, COPS4, ALG6, RAPSN,
CDC20, TMEM158, HLTF, GATD3, ACADM, HCRTR1, MYB, AP3M2, TMEM106B, ACTA2, AIMP1, ALDH6A1, CDC42EP3, ANXA3, SKAP2, ADI1, ASF1A, BIN2, GLO1, COMMD10, THEMIS2, SMIM8, CD83, RAD23B, TIMM9,
C5AR1, SPTSSA, MTARC1, CCNA2, GSTO1, EREG, ACAT1, AIMP2, EIF3J, GATM, TMEM168, CSTA, MS4A3, MCM6, CENPU, PSMD4, MICAL2, DCXR, RBBP8, GCA, LMNB1, AASDHPPT, ARID4A, ADK, COL1A2,
CLDN3, CDC7, BEX1, DSP, KRT15, PDLIM3, C11orf71, ASB13, COMMD8, PDGFC, PSIP1, ZFPM2, PCLAF, SURF1, MINPP1, MTHFD1, PNO1, TAL1, MAP2K6, CBFB, PARP16, VCAN, FBXW2, MRPL42, PKIA,
CEP68, NCALD, RFC3, AGT, RRM2, TERF2, CTNNAL1, TXNL1, CLDN10, CD302, MSMO1, DPH5, MMP9, PEX7, COLEC11, NR1D2, ANOS1, MBD2, LOX, DCK, LST1, MYBL1, AKAP11, VTCN1, GOLGA7

Decreased expression (250):
MBOAT7, LSM5, AKR1B10, SSBP2, ASS1, REG1A, COPS7A, SPINK1, LGALS4, TGFBI, ABCC3, MX1, AKR1C2, ASNS, SST, AKR1C1, GAS6, DNAJB2, PLK2, SNRNP70, PTN, PLAAT3, HSPA2, RAMP1, MLF2,
CTSE, RABAC1, CLTB, MYRF, SPON2, TSPAN8, CARD10, RBPMS, ITM2C, SLC7A11, AMDHD2, AGRN, MMP3, JMJD6, BMP2, TNFRSF1A, CDIPT, ISG15, FIS1, GAB2, S100A11, AMIGO2, REG3A, GBP2, NPTX2,
GCNT3, MET, CDK5RAP3, TPM2, GAREM1, MVP, U2AF2, BCL3, HSPA1A, SPRED2, CXCL5, GSTT1, ITGA3, PGC, YBX3, IFI27, FUT8, TGFA, SPATA20, TFF1, FOSL2, CXCL13, EPHA2, MMP10, MT1M,
SERPING1, GATA6, HMOX1, LAMB3, BIK, RELB, CHRDL1, AIM2, PCSK5, LITAF, GPX2, GNA11, SOWAHC, MAOA, DEFB1, MCAM, DHRS2, NECTIN2, SPRY4, ENO2, MT1E, MGLL, SQSTM1, CXCL8, RABEP2,
STAG2, TNFRSF17, SULT1A2, MAST4, UPP1, DUSP5, CCL20, CHD4, LIF, SYNM, CALCOCO2, POU2AF1, COL14A1, LIPF, FBN2, GLA, BCAT2, TRIO, MAP7D1, MT1X, TGM2, SASH1, SEPTIN10, PROCR, NAPA,
RRBP1, ACADVL, ENPP2, DKFZP586I1420, ADAMTS1, EPS8L3, PLOD3, SLC38A1, LASP1, IRF9, CTSL, COL4A6, LYPD1, TRIP6, TFF2, TBCB, AKR1C3, LTBR, INPP4B, BMP4, TACC2, ACTN4, SPATS2L, STK26, ETV5,
LGALS3BP, IL6R, NPC1, FCGBP, SPRY2, KLC1, PMEPA1, ABCG2, MX2, MAPKAPK2, IL11, SLC12A7, GARS1, SLAMF7, SKIC2, SLC12A2, GSDME, STAT6, REX1BD, SLC2A6, MICALL2, ITGB4, TNIP1, XAF1, RAB7A,
LMNA, RALGDS, F2RL1, CXCL1, CDKN1A, SULT1C2, IRF7, MXRA5, ATP2B1, E2F2, RNF128, MATN2, PBXIP1, SMTN, ANXA4, GNAI1, STK17A, TAOK3, MTUS1, KCTD5, ANPEP, LPCAT1, PKD1P1, PTHLH, KRT17,
CD9, LHFPL2, KDM6A, NDRG1, NES, SULT1A1, GOLGB1, ACKR1, VAMP1, PLEKHA5, C11orf24, RHBDF1, BST2, PPP1R15A, SLAMF1, XIC, MSN, COL4A2, SEMA3B, ELF4, CLASRP, IRF3, MYO1B, RUNX3, IFIT1,
TAGLN2, VEGFA, THSD7A, NEU1, CYTH2, C1QB, RBCK1, TM4SF4, HIP1R, KIAA0930, TM4SF1, MYC, RNF167, FKBP9, IGFBP6, OSR2, HOXC10, ARFGAP3, EPS8, NRG1, EMP1, SEMA3A, KLK11, GPRC5C, TIGAR
